# CPC012 A549 6H-ossk 645683-10.0

Organism: Homo sapiens
Source: Enrichr library LINCS L1000 Chem Pert
Set type: genes differentially expressed after treatment with a drug or compound
Resource: https://clue.io/

Up-regulated or higher (79):
- AAGAB (alpha and gamma adaptin binding protein)
- ABCA4 (ATP binding cassette subfamily A member 4)
- ACTL7A (actin like 7A)
- AFF1 (ALF transcription elongation factor 1)
- AHCYL2 (adenosylhomocysteinase like 2)
- APOBEC3A (apolipoprotein B mRNA editing enzyme catalytic subunit 3A)
- ARHGAP19 (Rho GTPase activating protein 19)
- ARIH1 (ariadne RBR E3 ubiquitin protein ligase 1)
- ASB4 (ankyrin repeat and SOCS box containing 4)
- ATP6V0A1 (ATPase H+ transporting V0 subunit a1)
- ATP8B2 (ATPase phospholipid transporting 8B2)
- BMP10 (bone morphogenetic protein 10)
- CAPRIN1 (cell cycle associated protein 1)
- CCKBR (cholecystokinin B receptor)
- CHRM2 (cholinergic receptor muscarinic 2)
- CLDN15 (claudin 15)
- CLTB (clathrin light chain B)
- COL4A3 (collagen type IV alpha 3 chain)
- CYP51A1 (cytochrome P450 family 51 subfamily A member 1)
- DMWD (DM1 locus, WD repeat containing)
- DPF2 (double PHD fingers 2)
- EHD2 (EH domain containing 2)
- FKBP1A (FKBP prolyl isomerase 1A)
- FLJ42627 (uncharacterized LOC645644)
- FUBP1 (far upstream element binding protein 1)
- GJB3 (gap junction protein beta 3)
- HSPH1 (heat shock protein family H (Hsp110) member 1)
- HUNK (hormonally up-regulated Neu-associated kinase)
- HUS1 (HUS1 checkpoint clamp component)
- ICAM3 (intercellular adhesion molecule 3)
- IFNAR1 (interferon alpha and beta receptor subunit 1)
- IFT122 (intraflagellar transport 122)
- IFT81 (intraflagellar transport 81)
- IL12A (interleukin 12A)
- IQSEC3 (IQ motif and Sec7 domain ArfGEF 3)
- ITCH (itchy E3 ubiquitin protein ligase)
- ITGA4 (integrin subunit alpha 4)
- ITGBL1 (integrin subunit beta like 1)
- ITPK1 (inositol-tetrakisphosphate 1-kinase)
- KAT7 (lysine acetyltransferase 7)
- KDM4A (lysine demethylase 4A)
- KERA (keratocan)
- KHDRBS3 (KH RNA binding domain containing, signal transduction associated 3)
- KIF18B (kinesin family member 18B)
- KIRREL1 (kirre like nephrin family adhesion molecule 1)
- LAMP2 (lysosome associated membrane protein 2)
- MACF1 (microtubule actin crosslinking factor 1)
- MELK (maternal embryonic leucine zipper kinase)
- MTMR7 (myotubularin related protein 7)
- NASP (nuclear autoantigenic sperm protein)
- NPEPL1 (aminopeptidase like 1)
- NPRL3 (NPR3 like, GATOR1 complex subunit)
- NR4A3 (nuclear receptor subfamily 4 group A member 3)
- OTOF (otoferlin)
- PAF1 (PAF1 component of Paf1/RNA polymerase II complex)
- PAGR1 (PAXIP1 associated glutamate rich protein 1)
- PATJ (PATJ crumbs cell polarity complex component)
- PKLR (pyruvate kinase L/R)
- PRKCH (protein kinase C eta)
- PRR14 (proline rich 14)
- PRY (PTPN13 like Y-linked)
- PTK2B (protein tyrosine kinase 2 beta)
- REEP4 (receptor accessory protein 4)
- RETREG2 (reticulophagy regulator family member 2)
- RPA1 (replication protein A1)
- RREB1 (ras responsive element binding protein 1)
- SIRT3 (sirtuin 3)
- TAFAZZIN (tafazzin, phospholipid-lysophospholipid transacylase)
- TAX1BP1 (Tax1 binding protein 1)
- TCF3 (transcription factor 3)
- TCP10L3 (t-complex 10 like 3 (pseudogene))
- TJAP1 (tight junction associated protein 1)
- WASHC3 (WASH complex subunit 3)
- WNT7A (Wnt family member 7A)
- WSB1 (WD repeat and SOCS box containing 1)
- WSB2 (WD repeat and SOCS box containing 2)
- XK (X-linked Kx blood group antigen, Kell and VPS13A binding protein)
- ZC3H7B (zinc finger CCCH-type containing 7B)
- ZNF407 (zinc finger protein 407)

Down-regulated or lower (57):
- CFLAR (CASP8 and FADD like apoptosis regulator)
- ESS2 (ess-2 spliceosome associated protein)
- HLF (HLF transcription factor, PAR bZIP family member)
- PRKAR1B (protein kinase cAMP-dependent type I regulatory subunit beta)
- HLTF (helicase like transcription factor)
- CHD8 (chromodomain helicase DNA binding protein 8)
- ERLIN1 (ER lipid raft associated 1)
- ITGAE (integrin subunit alpha E)
- CSTF1 (cleavage stimulation factor subunit 1)
- AURKA (aurora kinase A)
- CASP10 (caspase 10)
- CCL5 (C-C motif chemokine ligand 5)
- CORO1A (coronin 1A)
- BTC (betacellulin)
- ATF7IP (activating transcription factor 7 interacting protein)
- ERG (ETS transcription factor ERG)
- CALM1 (calmodulin 1)
- AOX1 (aldehyde oxidase 1)
- CASP2 (caspase 2)
- CENPS (centromere protein S)
- CREB3L1 (cAMP responsive element binding protein 3 like 1)
- NMT1 (N-myristoyltransferase 1)
- IL1B (interleukin 1 beta)
- CDKN1C (cyclin dependent kinase inhibitor 1C)
- PLEKHH3 (pleckstrin homology, MyTH4 and FERM domain containing H3)
- SKP1 (S-phase kinase associated protein 1)
- ARIH2 (ariadne RBR E3 ubiquitin protein ligase 2)
- ABHD5 (abhydrolase domain containing 5, lysophosphatidic acid acyltransferase)
- CENPM (centromere protein M)
- ATXN7L1 (ataxin 7 like 1)
- B3GALT1 (beta-1,3-galactosyltransferase 1)
- ARTN (artemin)
- CLN3 (CLN3 lysosomal/endosomal transmembrane protein, battenin)
- HEBP1 (heme binding protein 1)
- CD81 (CD81 molecule)
- ABHD2 (abhydrolase domain containing 2, acylglycerol lipase)
- ELF5 (E74 like ETS transcription factor 5)
- ATG9A (autophagy related 9A)
- CTRB2 (chymotrypsinogen B2)
- AP1M2 (adaptor related protein complex 1 subunit mu 2)
- EHMT1 (euchromatic histone lysine methyltransferase 1)
- CTDP1 (CTD phosphatase 1)
- CREB1 (cAMP responsive element binding protein 1)
- ANKRD12 (ankyrin repeat domain 12)
- DAXX (death domain associated protein)
- EIF1AX (eukaryotic translation initiation factor 1A X-linked)
- KIAA0753 (KIAA0753)
- CHN2 (chimerin 2)
- CDHR1 (cadherin related family member 1)
- HLA-DRA (major histocompatibility complex, class II, DR alpha)
- CD209 (CD209 molecule)
- C2CD2 (C2 calcium dependent domain containing 2)
- PPWD1 (peptidylprolyl isomerase domain and WD repeat containing 1)
- TIPARP (TCDD inducible poly(ADP-ribose) polymerase)
- EHD1 (EH domain containing 1)
- GNPDA1 (glucosamine-6-phosphate deaminase 1)
- CASKIN2 (CASK interacting protein 2)
